# Cloxacillin (sodium)_SK-MEL-2

Organism: Homo sapiens
Source: Harmonizome dataset Tahoe Therapeutics Tahoe 100M Perturbation Atlas
Set type: drug perturbation
Association: gene-drug perturbation associations by differential expression of gene following drug perturbation
Measurement: gene expression by RNA-seq

Cloxacillin (sodium) perturbation in SK-MEL-2 cell line (Tahoe Therapeutics)

Increased expression (100):
GBE1, FNDC3B, HSP90AB1, MSN, AKT3, NOTCH2, NAV2, TPM3, IGFBP3, CLIP4, ESYT2, LINGO2, HELZ, MYH9, HIVEP2, SUCO, CTNNA1, AFDN, IGF2BP2, KPNA4, MDGA2, DSCAM, ELL2, DST, SPAG9,
CXCL8, PPFIBP1, HDAC9, PTK2, RPL3, CCNL1, PHLDA1, NFE2L1, FAM219A, BHLHE40, DCAF6, EP300, AKAP13, OPHN1, GNAI3, PSME4, FMNL2, PKM, CD44, MED13L, NCKAP1, KMT2E, PTPN12, CANX, CLIC4,
SOX6, GOLGB1, POM121, PJA2, TEAD1, SIPA1L1, ATP13A3, SEC31A, KDM7A, MARK3, WASL, RNF145, NBAS, PHF21A, AMOTL1, ECPAS, CSNK1A1, CDK19, PPP1R15A, SOD2, MACF1, CHD1, BRIP1, CRYBG3, ERO1A,
MMP12, FER, GLS2, DIAPH1, RUNX1, XRN1, CORO1C, HUWE1, ABTB2, SND1, SPTBN1, SEC24A, NGLY1, NBPF15, TFG, AHR, UBA6, NR3C1, DLG1, TLN1, LAMP2, ARFGEF1, SLC30A7, ADAM17, PALS2

Decreased expression (100):
- VIM (vimentin)
- LSAMP (limbic system associated membrane protein)
- SERPINE2 (serpin family E member 2)
- GAPDH (glyceraldehyde-3-phosphate dehydrogenase)
- RPL35A (ribosomal protein L35a)
- NRG3 (neuregulin 3)
- TMSB10 (thymosin beta 10)
- RPS3 (ribosomal protein S3)
- PTMA (prothymosin alpha)
- NLGN1 (neuroligin 1)
- FTL (ferritin light chain)
- FRMD4A (FERM domain containing 4A)
- TPT1 (tumor protein, translationally-controlled 1)
- PMEL (premelanosome protein)
- FN1 (fibronectin 1)
- CCND1 (cyclin D1)
- VDAC1 (voltage dependent anion channel 1)
- RPL23 (ribosomal protein L23)
- RPLP1 (ribosomal protein lateral stalk subunit P1)
- IMMP2L (inner mitochondrial membrane peptidase subunit 2)
- RPS6 (ribosomal protein S6)
- RPL31 (ribosomal protein L31)
- RPL38 (ribosomal protein L38)
- ACTG1 (actin gamma 1)
- PABPC1 (poly(A) binding protein cytoplasmic 1)
- RPS24 (ribosomal protein S24)
- RPL11 (ribosomal protein L11)
- RPL34 (ribosomal protein L34)
- HSP90AA1 (heat shock protein 90 alpha family class A member 1)
- RPLP2 (ribosomal protein lateral stalk subunit P2)
- RPL32 (ribosomal protein L32)
- MT2A (metallothionein 2A)
- RPS23 (ribosomal protein S23)
- IFI6 (interferon alpha inducible protein 6)
- SQSTM1 (sequestosome 1)
- KCNQ5 (potassium voltage-gated channel subfamily Q member 5)
- RPS8 (ribosomal protein S8)
- ST13 (ST13 Hsp70 interacting protein)
- HSPD1 (heat shock protein family D (Hsp60) member 1)
- S100A9 (S100 calcium binding protein A9)
- APOD (apolipoprotein D)
- SLC39A11 (solute carrier family 39 member 11)
- RPS21 (ribosomal protein S21)
- RPL9 (ribosomal protein L9)
- RPS14 (ribosomal protein S14)
- RPS27A (ribosomal protein S27a)
- RPL36A (ribosomal protein L36a)
- RPS13 (ribosomal protein S13)
- RPS12 (ribosomal protein S12)
- NAP1L1 (nucleosome assembly protein 1 like 1)
- TNNC1 (troponin C1, slow skeletal and cardiac type)
- HLA-B (major histocompatibility complex, class I, B)
- LITAF (lipopolysaccharide induced TNF factor)
- RAB7A (RAB7A, member RAS oncogene family)
- RPS4X (ribosomal protein S4 X-linked)
- PRAME (PRAME nuclear receptor transcriptional regulator)
- RPL37A (ribosomal protein L37a)
- RPS19 (ribosomal protein S19)
- RPL19 (ribosomal protein L19)
- RPS29 (ribosomal protein S29)
- TAF15 (TATA-box binding protein associated factor 15)
- RPS16 (ribosomal protein S16)
- RPL12 (ribosomal protein L12)
- AGAP1 (ArfGAP with GTPase domain, ankyrin repeat and PH domain 1)
- WSB1 (WD repeat and SOCS box containing 1)
- HMGA1 (high mobility group AT-hook 1)
- HSP90B1 (heat shock protein 90 beta family member 1)
- RPL37 (ribosomal protein L37)
- SPARC (secreted protein acidic and cysteine rich)
- RPL5 (ribosomal protein L5)
- YWHAB (tyrosine 3-monooxygenase/tryptophan 5-monooxygenase activation protein beta)
- SLC25A5 (solute carrier family 25 member 5)
- BCAS3 (BCAS3 microtubule associated cell migration factor)
- CTSD (cathepsin D)
- S100A6 (S100 calcium binding protein A6)
- RACK1 (receptor for activated C kinase 1)
- MAML3 (mastermind like transcriptional coactivator 3)
- IER3 (immediate early response 3)
- TBCA (tubulin folding cofactor A)
- RPS10 (ribosomal protein S10)
- ATP1B3 (ATPase Na+/K+ transporting subunit beta 3)
- RPL36 (ribosomal protein L36)
- IFI16 (interferon gamma inducible protein 16)
- TPI1 (triosephosphate isomerase 1)
- RPL35 (ribosomal protein L35)
- GNAS (GNAS complex locus)
- NUCKS1 (nuclear casein kinase and cyclin dependent kinase substrate 1)
- KAZN (kazrin, periplakin interacting protein)
- DLGAP1 (DLG associated protein 1)
- HM13 (histocompatibility minor 13)
- ZMYND8 (zinc finger MYND-type containing 8)
- CBX3 (chromobox 3)
- RPS25 (ribosomal protein S25)
- RPL27 (ribosomal protein L27)
- TKT (transketolase)
- POLR2F (RNA polymerase II, I and III subunit F)
- LMNA (lamin A/C)
- KIAA1549L (KIAA1549 like)
- RPL8 (ribosomal protein L8)
- RPL28 (ribosomal protein L28)
